Set: BRD-A62336480_-666_HT29_6.0_h_10.0_um
Species: Homo sapiens
Database: Harmonizome dataset LINCS L1000 CMAP Signatures of Differentially Expressed Genes for Small Molecules
Set type: small molecule perturbation
Association: gene-small molecule associations by differential expression of gene following small molecule perturbation
Measurement: gene expression by L1000 assay

Increased expression (30):
- 1060P11.3
- ARMCX3 (armadillo repeat containing X-linked 3)
- AXIN1 (axin 1)
- BAG3 (BAG cochaperone 3)
- CBS (cystathionine beta-synthase)
- CCNG2 (cyclin G2)
- COL11A1 (collagen type XI alpha 1 chain)
- DDIT3 (DNA damage inducible transcript 3)
- DDIT4 (DNA damage inducible transcript 4)
- FCGBP (Fc gamma binding protein)
- GPM6B (glycoprotein M6B)
- HERPUD1 (homocysteine inducible ER protein with ubiquitin like domain 1)
- HMGCR (3-hydroxy-3-methylglutaryl-CoA reductase)
- HMGCS1 (3-hydroxy-3-methylglutaryl-CoA synthase 1)
- HSPA1A (heat shock protein family A (Hsp70) member 1A)
- HSPA6 (heat shock protein family A (Hsp70) member 6)
- INSIG1 (insulin induced gene 1)
- JCHAIN (joining chain of multimeric IgA and IgM)
- KDM3A (lysine demethylase 3A)
- LRRN3 (leucine rich repeat neuronal 3)
- MXRA5 (matrix remodeling associated 5)
- NEBL (nebulette)
- PAPSS2 (3'-phosphoadenosine 5'-phosphosulfate synthase 2)
- PHLDA1 (pleckstrin homology like domain family A member 1)
- RGS1 (regulator of G protein signaling 1)
- S100A14 (S100 calcium binding protein A14)
- SQLE (squalene epoxidase)
- SQSTM1 (sequestosome 1)
- TRPS1 (transcriptional repressor GATA binding 1)
- VCAN (versican)

Decreased expression (7):
KRT17, ENPP2, VCAM1, SPARC, EMX2, HBB, EPHX1
